# fluorouracil homo sapiens gpl550 me16c gds1627 chdir

Organism: Homo sapiens
Source: Enrichr library Drug Perturbations from GEO 2014
Set type: genes differentially expressed after treatment with a drug or compound
Resource: http://www.ncbi.nlm.nih.gov/geo/

Up-regulated or higher (11):
E2F5, GNAI3, IGES, MTMR6, MVB12B, NPTXR, PCBP1, PIEZO1, SPEG, TWF1, UBE2D1

Down-regulated or lower (18):
20016, AK022839, AP1S1, APC, CHMP1B, DENND2D, EDN2, GIT1, ID3, INPPL1, KHDC4, NUP54, PDHX, RBM38, RGS12, SEMA3F, SNORA64, TPD52

Study: GDS1627
